ZBTB49
Homo sapiens, CM4AI KOLF21J CRISPRi Gene Perturbation Atlas, Harmonizome

Up-regulated genes (220):
ACE2 ADM5 ALB ALOX15B AMER2 AMER3 ANGPTL7 AQP10 ARID4B ASTL ATP13A4 AVPR1A BDKRB2 BTC C10orf105 C2CD4B C3AR1 C7orf57 CABP7 CAMP CARD6 CBLL2 CCDC152 CCDC17 CCDC89
CCND2 CCR3 CD79A CEP85 CFAP45 CGB2 CHRD CIB4 CILP CLDN34 CLDN9 CLEC4D CLIC5 CLXN CNR2 CNTNAP4 CPLX3 CSF3R CSNK2A2IP CTAGE9 CXorf65 CYP21A2 CYP2C19 DBH DDX53
DEPP1 DMRTC1B DNAJB13 DRD2 DSG1 EMP2 ENTHD1 EPOP ETHE1 EXTL3 FAM167B FBXL8 FBXO47 FBXW11 FCER1A FGF9 FMO3 FMOD FRK FUT7 GALNT5 GBA3 GBP6 GDF7 GJC1
GLUD2 GNLY GPBAR1 GPR62 GPX5 GRAPL H1-8 H2AC1 HAPLN2 HBG1 HCN4 HDAC4 HLX HMGCLL1 HOPX HTR3E IBSP IFIT1B IL9 IRX4 ITGB2 JAK2 JAML KALRN KCNJ14
KIF11 KLB KRT86 LAIR1 LAMTOR2 LEFTY2 LILRA6 LOC124909439 LPL LRCOL1 MAEL MANEAL MAP7 MCEMP1 MED25 MESP1 MIMS1 MISP MPL MR1 MROH2A MS4A18 MS4A4E MUC20 MYH15
NELL1 NISCH NLRP13 NLRP3 NPIPA8 NT5C1B NTRK2 NWD1 NWD2 OLAH OR56B1 OR6M1 OSTN OTOP2 PBOV1 PCDHA3 PCDHGA2 PCDHGB3 PDE6A PDE6C PHACTR3 PLA2G2D PLA2G4E PLAAT4 PNLIPRP1
PPP1R21 PRDM1 PRICKLE4 PRR18 PRXL2C PSG2 RAD21L1 RAD51AP2 RFPL2 RHEB RHOJ ROM1 RPS6KB2 SAXO3 SCN2B SEC14L6 SERPINB5 SIGLEC11 SLC14A1 SLC22A24 SLC39A12 SLC39A14 SMIM5 SMPD1 SNAI2
SNIP1 SNX22 SOST SPATA22 SPATA31G1 SPDEF SPDYE2B SPMIP7 SS18L1 STMN4 SUSD2 TAS1R1 TAS2R31 TAS2R50 TBXT TCAP TCF4 TEKTIP1 TEX13C TGM4 TGM5 TLR8 TMEM145 TMEM87A TMPRSS11F
TMPRSS3 TPPP TPSD1 TRAPPC3L TRIM15 TRIM74 TRPC5OS TSHR TTBK2 TXLNG UBE2NL UMAD1 YIF1B YIPF3 ZMYND15 ZNF30 ZNF585A ZNF593OS ZNF746 ZNF831
